Set: GSE80098,GSE80366_0_v_1_progesterone_human
Species: Homo sapiens
Database: Harmonizome dataset RummaGEO Drug Perturbation Signatures
Description: cells t47d sicontrol 12 hours rnaseq type er+/pr+ cell models line er/pr status drug 10 nm hormone exposure time breast cancer vs cells t47d 12 hours rnaseq type er+/pr+ cell models line er/pr status drug 10 nm hormone exposure time breast cancer (RummaGEO, )
Study: GSE80098, GSE80366
Link: https://rummageo.com/term-search?q=GSE80098,GSE80366
Set type: drug perturbation
Association: gene-drug perturbation associations by differential expression of gene following drug perturbation
Measurement: gene expression by RNA-seq

Decreased expression (4):
ATP8A2 CENPF ACER2 DLGAP5
